Silenced gene: HEXA
Species: Homo sapiens
Database: CM4AI KOLF21J CRISPRi Gene Perturbation Atlas, Harmonizome

Up-regulated genes (275):
ALDH1A2, SPATA45, GPR85, OR10A2, ARSD, SUMO4, CATIP, PLAAT4, YIPF7, MAS1, CABP4, HEXD, ZNF184, NWD2, ELMO1, BARX1, RWDD1, SRD5A2, KCNE4, CIBAR2, KAZALD1, SP6, RBM46, NDUFB3, PCDHGA2,
GABRD, ARID5B, DPF3, MAFB, SLC6A1, MBLAC1, CLDN4, KLK7, OR2B6, AZGP1, RGS4, SLC25A1, TM4SF1, MTUS1, STX17, SERPIND1, ANKRD7, LTB4R, BDKRB2, AMN, APOC4, ABCA13, SCN1B, ATP8B1, EMP1,
PPP6R1, SDF2L1, NDRG1, ITIH4, REP15, OR2T8, RDH16, FYB2, CCDC38, TBPL2, TMPRSS15, TAFA3, ISLR2, GNRHR, MGAM2, KLK4, MAD2L1BP, PCDHB10, ZFP92, SNAP23, PCYT2, MED20, GCOM1, RAB25, TRAF1,
TCHH, ABCA9, PTAFR, CFAP65, BTBD10, KIAA0319L, TIPARP, WDR55, MYL10, ALDH3B1, ACOT12, CNGB1, MAP6, B3GNT9, CBX8, ZNF541, ZNF492, NOX3, JSRP1, BEST2, MAGI2, FBXO25, STXBP2, CHIA, SEC31B,
PCDHA1, TRIM47, CST1, HNRNPH3, MYO1A, ABCA4, IMPG2, DRC7, KIF2C, NDNF, RAMP3, ABCB11, PADI2, PRDX2, GJB5, TNFSF13, LY6G6C, ARGFX, NLRP14, SNX2, RXFP1, NUAK2, CPA3, UBR4, RSPH1,
OC90, HMGA1, SIRPB1, CYLC2, AKR7A3, APOB, SHCBP1L, MGAM, FOSB, C11orf87, DHRS2, OLFM1, PAN3, MYH15, ZAR1L, DSTN, ZNF285, SLMAP, ACY3, OOSP1, PRSS27, BSX, MDGA1, TEX11, PYDC1,
FBXL12, GOLGA6L4, APOD, SLC22A8, CFAP299, ANKRD65, FMO2, SLC36A3, UPF1, PRSS22, CD58, NUTM2A, ZBTB47, TPSG1, OR14A2, STX16, GPR135, SLC6A4, SPHKAP, KIF4B, GDF5, IL6, AWAT1, SPAM1, C2CD4D,
IDO2, TDRD1, SERF1A, AXIN1, ETV3L, BDH1, TEKT2, IGSF10, C3AR1, ICOSLG, MINAR2, TRIM17, SOSTDC1, NCCRP1, LCN12, NUTM2G, IRF5, TMEM266, DNMT3L, SEPTIN1, MEIS1, AADACL3, S100A2, ATP8B4, F10,
EPN3, TEX13C, ELF4, INSYN2B, PTK2B, RHOXF2, DISP2, TEX29, NR4A3, ALX4, ZNF534, SP140L, LTF, AWAT2, PSKH2, CTXND1, IKZF3, C19orf84, PDPN, TTBK1, TMPRSS11E, PON3, TTLL2, TAS2R46, ELAVL3,
APOL1, SQOR, SLC4A1AP, C10orf95, ORM1, POLR3E, LGALS4, UNC5CL, PNMA8C, MT1A, ZNF564, VPREB3, PTPRH, ZNF530, DHRS9, SMC3, VSTM2L, TSNARE1, NOTCH2NLB, TRAF2, LEPROTL1, HELLS, RIN1, CLHC1, AKR1B15,
SAMD10, SASH3, ADAD2, RPF2, DYDC1, CD34, LPAR5, ZNF98, HYPK, TYR, SCART1, OTX1, STAP1, PLAAT2, CEP295NL, SMCO2, B3GNT5, DNAJC12, BST1, CLDN9, OTOF, MAGI1, OXTR, SH2D7, DPP9
